Set: QPCT
Species: Homo sapiens
Database: Harmonizome dataset CM4AI KOLF21J CRISPRi Gene Perturbation Atlas
Description: glutaminyl-peptide cyclotransferase. This gene encodes human pituitary glutaminyl cyclase, which is responsible for the presence of pyroglutamyl residues in many neuroendocrine peptides. The amino acid sequence of this enzyme is 86% identical to that of bovine glutaminyl cyclase. [provided by RefSeq, Jul 2008] (NCBI Entrez Gene Database, 25797)
Set type: gene perturbation
Association: gene-gene perturbation associations by differential expression of gene A following perturbation of gene B
Measurement: gene expression by RNA-seq

Increased expression (261):
GREP1, GPR12, THTPA, BHLHE40, C1QL3, STOML3, KCNH4, TAS2R46, KLHL35, UBE2U, TMPRSS6, EPPIN, GCSAM, VWA3B, HORMAD1, HCLS1, CORIN, DUSP14, PNMA6F, INHBC, XKR3, DYDC1, SRL, RGPD4, ISLR2,
NTRK1, ROBO4, UPB1, AZGP1, SLFN11, CD160, LY86, CXXC4, PGAM4, SELPLG, NAPSA, CARD16, SLC5A7, MS4A4A, WDR87, TRPV6, KCNJ9, UMODL1, CRH, TTLL2, PCDHB6, KYNU, KIF2B, LONRF3, CRYGB,
COLQ, ACOT12, LCN15, C1orf146, KCNJ5, PAX6, C2orf78, TAL2, GIMAP4, REN, POSTN, BSX, PCDH8, ZNF556, ATP1A4, LRTM3, SEPTIN14, PHF20L1, PLG, GBP6, ROPN1L, AVPR1B, PNLIPRP1, MGAT4D, RHCG,
PDC, PDF, ESS2, ALPG, PMIS2, SPMIP11, OR56B2, CIMIP4, CPNE8-AS1, CSP2, REELD1, MINDY4B, SEPTIN12, MEIOSIN, SOFU1, CCN6, MYZAP, TMPRSS7, KLRF2, SIM2, TMEM235, CD79A, LIX1, THPO, DAO,
SECTM1, ZDHHC18, ZNF98, RNF151, SEMA3A, PRR18, FAM186A, TMPRSS4, ZNF705D, FAM228A, HTR3C, CCDC42, LTA, PRG4, LRRC72, FAM217A, CCR4, SLC12A2, NRN1, PATE1, TMEM150B, CHRFAM7A, DES, BLID, FGB,
ODAM, AKR1B10, BRDT, PMAIP1, NTN5, PDCD1, ZNF534, SREK1, FUT6, CARNS1, DLX2, ANKRD33, VAV1, GRIN1, WDR72, HLA-DQA1, HK3, VNN2, CXCR4, CYP1A1, TPSG1, FAM163A, MAB21L3, ADAM2, FAM177B,
CALHM3, KLHL6, MAB21L1, OPRK1, NLRC3, IL19, HDAC10, ZNF541, CST1, POF1B, EVPLL, C2CD4A, TDRD15, HSD11B1, NEUROD1, GALP, ABRA, PRG2, IRX4, ORM2, ICAM5, CACNG3, LAMB3, ZNF648, PLA2G5,
PFKFB1, MAP3K4, TNFSF9, SIDT1, NMUR1, CCDC172, RIIAD1, GOLGA8T, PCDHGA12, BTBD16, TTC22, GPRC5A, PYGL, KRTAP8-1, CLEC1A, TRIM7, SSX2IP, MSLN, DUOXA1, CD80, FMR1, PSG3, PSMA8, LDLRAD1, ESPNL,
GPR142, PADI1, XCR1, TTC36, SLN, LRRC1, ABCB1, NME9, TNFAIP8, DNASE1L1, NDUFA3, LINGO3, ADM2, KDM4A, SCAP, LEKR1, SHLD3, MYLIP, VEGFA, MARCHF9, ZNF562, ARHGEF39, PTK2B, USP39, CDR2L,
CLASRP, SNRPB, PI4K2A, RELB, FN3KRP, NDUFA8, ATG2B, SPIN1, POLD3, PID1, SLC24A1, CHPF2, SP4, EVI5L, ZDHHC1, HINFP, IL17RB, ZNF749, SHC3, DZIP1, TTC32, NPTXR, PARP1, SKAP2, DOHH,
ARAP3, DHRS7, TCAIM, BKGD, ATOSA, C1orf52, ZNF143, RAPGEF2, H2AC6, SLC20A2, EDRF1

Decreased expression (105):
KDM4D, ANKRD35, IL17RC, PRPF18, RABGGTA, LTC4S, ME1, AKAP3, CRIM1, TUFT1, ZNF517, FRMD8, MMP16, DNAH6, TGFB3, ARRDC2, TMEM200C, QTRT1, BCL6B, PYY, PCCB, ZFP3, L2HGDH, USP16, FGF1,
ENO4, PLEKHF1, SERPINE1, S1PR5, CFAP43, HLA-DRB1, SMARCAD1, SLC24A4, SOX9, TMEM170A, DRC11, SCAPER, SDHA, BBIP1, CIC, CCT2, ITM2C, STAMBPL1, ALG13, ELAVL3, AFMID, ICE1, RHOV, NDUFS8, CABCOCO1,
SLC6A1, SLC6A4, SVIL, TICAM1, ADM5, CHAD, IER5L, CMTM2, PDCL2, PPIL3, LEF1, RTTN, DGCR6, FMO2, ELFN2, PNMA8B, ADRA1D, NCMAP, SERPINE3, NRROS, GUCY2D, CHRNA10, RFTN1, SCIN, TMC2,
STOML1, ZNF557, SLC4A9, SLX1A, SBK1, VPS37A, C9orf85, NUP35, C2orf81, PROM2, THSD7B, MCUR1, HTRA3, ARHGAP21, SLC47A1, ORMDL2, RC3H2, CENPA, BRSK2, AMFR, KMT5C, MRPS18A, ALDH3A2, BTBD17, CD247,
ADGRD1, AQP5, INO80C, OSBPL11, GRAMD1C
